BAP1 KO human GSE36895 sample 1495
Homo sapiens, Enrichr library Gene Perturbations from GEO

Study: GSE36895
Set type: genes differentially expressed after knockdown, knockout, mutation or overexpression of the named gene
Resource: http://www.ncbi.nlm.nih.gov/geo/

Up-regulated or higher (205):
ABTB3, ADAMDEC1, AIM2, AKAP19, ALDH1A3, AMY1A, ANXA9, APCDD1L, APOC1, APOC3, APOE, ARX, BARX1, BCHE, BEAN1, BST2, CALY, CCDC146, CCL18, CCL8, CCNA1, CD163, CD163L1, CDH6, CDHR1,
CEBPA, CES1, CFD, CHIT1, CHL1, CHL1-AS2, CHODL, CKMT1A, CLGN, CMPK2, CNTN3, COCH, COLEC12, COXFA4L3, CPEB1, CPLX1, CPVL, CR1L, CRIP1, CTSD, CUBN, CXCL10, CYP2C9, DCSTAMP, DDX43,
DGCR5, DIRAS3, DNER, DOCK8-AS1, DSP, DUSP10, EEF1A2, EGFL6, EPS8L3, EPSTI1, F10, F5, FABP1, FABP7, FPR3, GC, GFPT2, GJB6, GK, GK3, GPNMB, H19, H2AC11, HGF, HLA-DRB3,
HOMER2, HOXB-AS4, HS3ST3A1, HSD3B7, HTRA1, IFI27, IFI30, IFI44, IFI44L, IFI6, IFIT1, IFIT3, IGDCC4, IGFBP2, IGL, IL17D, INAVA, INHBE, IRF7, IRX5, ISM1, ITPKA, KCNJ13, KLB, KLF4,
LAG3, LAMP3, LAP3, LEAP2, LGALS4, LGALS9, LHX2, LINC01139, LINC01234, LINC01619, LOC100289026, LOC100507286, LOC346887, LOC613266, LOC729680, LUM, MAGED4B, MDK, MLPH, MMP12, MRPL15, MRPS30, MX1, NDN, NEB,
NEFL, NETO2, NICOL1, NIM1K, NIPA1, NNT, NOG, NOX4, NPPC, NSG1, OLFM1, OSR2, PAX8-AS1, PCSK1N, PCSK6, PGAM2, PGGHG, PITX2, PKIB, PLA2G7, PLPP2, PLPPR5, PNCK, PNPLA3, POPDC3,
PPDPFL, PPIF, PRAP1, PROM1, PSAT1, PSMB9, PTHLH, PVALB, RAP1GAP2, RASGEF1A, RBCK1, REN, RENBP, RGS17, RIPK2, RPL22L1, RRAD, RSAD2, RTN1, SEMA3C, SH3GL2, SIGLEC1, SLC13A1, SLC15A3, SLC34A2,
SLC38A5, SLC6A20, SLCO2B1, SLCO5A1, SNORC, SPHK1, SPOCK1, ST8SIA2, STEAP3, STK26, SYNGR3, SYT13, TAP1, TCAM1P, TCHH, TMEM116, TMEM158, TMEM255A, TMEM74B, TNFRSF6B, TP53, TREM1, TREM2, TRIB3, UBE2QL1,
VANGL2, VSIG4, WT1, ZIC2, ZMAT4

Down-regulated or lower (395):
LRRC70, HOXA4, FSTL1, TGFB1I1, TMEM47, MSLN, ACOX2, ZNF385B, CD99P1, ZNF541, MAP3K21, CDH13, HP, ADAMTS5, BBOX1, CYYR1, PLN, DYNLRB2, IGFBP6, TRIM55, LINC01587, FAM161A, TM4SF5, STEAP1, SULT1C4,
FCAMR, GUCY1A1, SPINK13, KCNJ15, FAT4, ATL1, TSHZ1, PCSK5, MGAM, ELMO1, PPBP, RAI2, LOC102724927, LAMA1, KCNJ16, KRT19, PTPN13, REPS2, BLNK, SHROOM3, HOOK1, RAB38, DSG2, C5orf46, LIPC,
PTGER3, ZNRF3, ANG, PCDHB7, PLK2, LEFTY1, TRHDE-AS1, EDNRB, LOC145837, PDZK1, STC1, DDC, SLC28A1, MCC, HBA1, DMKN, LOC285957, PROS1, KCTD14, DEFB1, HYAL1, ACMSD, SLC2A5, ZNF334, KRT18,
IL1R2, GAS2, FZD1, COL8A1, LOC284244, EFEMP2, SGIP1, TUBB4A, AKR1B10, EDIL3, RERG, FZD6, RNF180, TSPAN8, AMOTL2, PTGR1, MAGEB2, PLAC8, LOC100506870, FIGN, ESRRG, FAM110C, NAT8B, NID2, SCN4B,
CDCA7L, PDZD2, ZNF204P, ZNF883, CRIM1, CHST9, SLC44A3, LOC729970, PCK1, PTPRD, NR3C2, IMPA2, CX3CR1, FMO2, CYP2J2, CALCRL, SLITRK4, RHOBTB3, CXCL1, SLC6A13, AKR1B1, CCDC198, MATN2, MAL2, HPD,
STEAP2, POGLUT2, CPA3, KISS1R, THRB, HAPLN1, WDR72, SLCO2A1, JCAD, NAT8, PRR5-ARHGAP8, LIX1, MAL, MEIS2, TM4SF18, SCIN, PDZRN3, ITM2A, CXCL6, MAOA, VEGFC, ADIRF, RIPOR3, COL15A1, MTCP1,
TMCC3, HSPA2, CYP4A22, HBB, DCAF12L1, PTPN20, EPO, HOXA5, PEG10, MMP7, NTS, CDKL2, GHR, S100A12, PRTFDC1, WFDC5, PWWP3B, MGC24103, CYP4X1, BEX5, GRAMD1C, MALL, NTN4, EMX2, ZMYND12,
ALPL, LINC00844, EEF1AKMT3, MAP7D2, PRICKLE2, FXYD1, TFPI2, MATCAP2, LRRC31, MT1E, ANGPTL4, CDH1, CLDN2, TMEM139, EVA1C, DHDH, F13A1, VCAN, FGF7, ST6GALNAC3, SIM1, UBXN10, GRB14, SLC2A10, PF4V1,
PLCB4, EFHB, TEX15, TMEM100, SUGCT, PDGFRL, HOXC6, STEAP4, NCKAP5, DHCR24, THSD7A, LINC00462, CNN3, ARHGAP24, BNC2, CLTRN, BAMBI, PLS1, SELENOM, DENND2A, TGFBR3, TUBB2B, AGT, SERPINA6, SLC16A10,
FABP3, RBMS3, LOC286191, FGFBP2, STXBP1, FRZB, P3H2, EFHC2, ARSL, DMGDH, EHHADH, SLC17A4, LOC100507248, ALDH8A1, ABCB1, IL33, LOC100505650, FAM85A, FKBP7, CCDC148, CAMK2N1, ABCB4, SLC22A2, GSTM3, CLIC6,
CDA, GNAI1, CYP24A1, RAPGEF4, LOC100507603, ASRGL1, ACAD11, KCNJ2, SLC6A3, MAB21L3, PTPRD-AS1, TXNDC16, ZNF329, PCDHB2, ITGA1, LOC100505584, F8, FAM229B, SOX17, RBM24, AMDHD1, GSTA1, SMIM10, RSPH1, HOXD8,
PABPC4L, TUFT1, TNFRSF11B, ANKRD20A9P, OSCP1, EPHA4, PXDN, TEX11, MRGPRF, ELP4, GNG11, BHMT, MSRB3, CMC4, DPP4, THAP10, SERPINA1, TM4SF20, TMEM130, MANSC1, GPC6, LARP6, SGCE, ASB5, LOC100505498,
LOC100132735, MMRN1, SLC10A2, MT1M, MID1, ABI3BP, PTPRM, EMCN, NAPSA, CLIC4, MAEL, PDK4, FRMD6, SLC2A3, ALKAL2, IGKC, CLEC3B, LOC100288911, TSIX, PLAT, LINC00622, DDIT4L, SBSPON, ASAP2, GCLM,
LOC101927244, EFEMP1, TMPRSS3, NMU, UGT1A8, RAMP3, TM7SF2, SCHIP1, SLPI, F2RL1, LIMA1, TMEM252, TWSG1, HEY2, EDN1, CYS1, LINC02381, ARL15, TRHDE, COLEC11, RBP7, ENPP5, ERICH5, GSTP1, SLC2A14,
LOC100288985, IL18R1, BHMT2, FHOD3, IER3, LINC01116, RLN2, QPCT, TFPI, AKR1C2, CAVIN2, RUNDC3B, ARHGEF28, A1CF, SLCO4C1, CYP39A1, PRUNE2, ARG2, PLSCR4, SCG5, NPTX2, MDH1B, BDNF, TCIM, LRCH2,
GPR39, MT1X, PNMA8A, PROCR, NUPR1, LINC01426, FREM2, LRIG3, DNAI7, SLC14A1, JCHAIN, MYH8, LINC00887, MAP3K7CL, UTS2, KCNJ3, MXRA7, TENM2, TMEM125, HOGA1
